# CPC006 SKMEL28 6H-menadione-10.0

Organism: Homo sapiens
Source: Enrichr library LINCS L1000 Chem Pert
Set type: genes differentially expressed after treatment with a drug or compound
Resource: https://clue.io/

Up-regulated or higher (107):
SHTN1, AURKA, GK2, UBE2C, PHGDH, BIN1, KLHL22, BATF, IGHM, ENPP1, DTNA, AQP1, SUB1, CRBN, CNOT6, ABCA5, H2BC8, UTP14A, AOX1, CD4, MELK, CPNE6, CBFA2T2, TCP10L3, CALU,
CCHCR1, RFC5, FOXC2, ZNF586, HSP90B1, FNDC4, ZSCAN5A, CD3G, ADGRE5, DSG2, ZSCAN2, FN1, ITSN1, HOMER2, HLTF, ALDOC, NOX4, ALDH3A1, COPZ2, CCL25, KDM4A, RASGRP2, PTK2B, FBXL12, PSMD10,
EAF2, SEC63, XPO7, HAVCR1, CD40, TAF6, ELK4, CHMP4A, ACTB, ZXDC, HLA-DRB4, ARL4D, NABP1, NR0B2, CMAS, HNF4G, EPS8, BNC2, KIF22, NREP, ZWILCH, ATP5F1D, LOX, NOTCH1, PMP22,
GJB5, ATOSB, HLF, RGS9, ATP11A, HSPH1, ZSCAN18, GTF2E2, GABRB3, NTRK2, CALY, DICER1, ZSWIM1, TBC1D1, NQO2, BAP1, CORO1A, KRT12, CDC14B, PRCP, NR0B1, DSP, DLGAP4, TGM3, NRP1,
NR3C1, NPBWR2, RAD50, ABCA6, COL1A1, IL13RA1, AMDHD2

Down-regulated or lower (55):
GPRASP3 GYG2 BBIP1 AKAP1 NGRN ZSCAN16 USP22 FAM90A1 AMBN GCAT COCH ZZEF1 TSPAN4 PIK3R3 ARHGAP15 ALDH6A1 CAMK2B ADGRB3 ACAA1 ELK1 CD55 TFDP1 NRIP3 CAPNS1 ARHGAP35
BABAM2 MTERF3 TRAM2 DNAH3 CAPN6 GABRP ZRSR2 ASS1 STAT5B CCL22 BLOC1S1 CACNA1I CPEB3 GLRX ZSCAN12 EIF4ENIF1 RNPS1 CPNE6 EVA1B ATP5MG PRKAR1B HESX1 KDSR AAK1 LINC00574
ZYX BLNK EXO5 EPB41L1 BCAP29
